USP25
Homo sapiens, CM4AI KOLF21J CRISPRi Gene Perturbation Atlas, Harmonizome

Up-regulated genes (264):
A3GALT2, ACKR5, ADAM7, AGAP2, AKR1D1, ALDH3B1, AP4S1, APOA1, APOC2, AQP1, ARHGAP24, ARHGAP36, ARHGEF6, ARMCX5-GPRASP2, ASB17, ATP13A5, BAHCC1, BHLHA15, BRD8, BTG1, BTG4, C10orf105, C17orf78, C1orf105, C1QTNF1,
C2orf68, C8orf89, C9orf152, CAPN14, CAPS, CATIP, CCDC154, CCDC198, CCNB3, CCNI2, CD28, CD300E, CDHR5, CFAP107, CFAP276, CFAP45, CHD7, CIB3, CIB4, CIDEA, CIMAP1C, CIMAP1D, CIMIP7, CLU, CMPK2,
CNGB1, COQ5, COX8C, CPA5, CPO, CRIPTO3, CSF1R, CXCL14, CXCR5, CYP3A43, DACT3, DAPP1, DDI1, DECR2, DERPC, DIABLO, DLK1, DNAJB13, DNAJC2, DNAJC6, DUSP29, EBI3, EFHC1, ELFN2, EPHA8,
ESPNL, EVPL, EXOSC2, EXTL1, FAM161B, FAM43B, FBP1, FGF10, FGF20, FIBIN, FOXN3, GABRB1, GAD1, GARIN1A, GATA3, GCM1, GFER, GIMAP4, GJA3, GJC2, GLOD5, GMPPB, GOLGA7, GP1BB, GPR12,
GPR143, GPR149, GPR85, GPX5, GRIN2C, HAS1, HBQ1, HCLS1, HCRT, HCRTR1, HIVEP1, HMG20A, HSPB6, HTR3B, IFNK, IL15RA, IL1A, IMPG2, ISM2, JARID2, KCNJ2, KLF1, KLK11, KLK2, KY,
KYNU, LAIR1, LCN15, LCNL1, LGALS4, LHX5, LIX1, LRRC25, LRRD1, LRRN4, LST1, MAB21L2, MAP1LC3C, MB, MESP1, METAP2, MLIP, MMP12, MS4A13, MS4A3, MS4A8, MSMP, MSR1, MTMR1, MTMR3,
MYLK2, MYOCOS, MYOG, N4BP2L1, NEB, NEURL2, NIPAL4, NMUR1, NOTCH1, NPIPB15, NPR3, NUDT9, NWD2, OLAH, OLIG1, OPHN1, OR2AT4, OR3A1, OR52N2, OR5AS1, OXTR, PADI6, PAWR, PCDHA1, PCDHGB5,
PCDHGC3, PDCD1LG2, PEAK3, PENK, PGC, PIK3R3, PLEKHS1, PLXND1, PMP2, PODN, POU4F1, PPP1R3A, PRDM12, PRDM6, PRODH, PRSS33, PRTG, PSMC5, PTGER4, PXDC1, RBM8A, RIBC2, RLN1, RNF152, RNF222,
ROGDI, RSPO3, RUSC1, SANBR, SCN10A, SELPLG, SETDB2, SFRP5, SFXN3, SHB, SHISA7, SIAH3, SLC25A16, SLC25A45, SLC26A7, SLC35G5, SLX1A, SMCR8, SMPD3, SMYD1, SNIP1, SPACA5, SPAM1, SPMIP7, SPNS2,
ST13, ST18, SUN5, SYN2, TAFA3, TAFA4, TAGAP, TAS2R9, TBC1D28, TBXT, TCF23, TECTA, TEX55, TGFBR1, TLE4, TMEM132E, TMEM186, TMEM54, TMEM63B, TRARG1, TRIM73, TSHR, TSNAXIP1, TUBB8, TYR,
UBE2QL1, UCN, VENTX, VN1R1, VXN, WNT16, WNT8B, ZDHHC9, ZNF230, ZNF503, ZNF575, ZNF696, ZNF843, ZNF883
